# BRD-K12502280_TG-101348_MDAMB231_24_h_3.33_um

Organism: Homo sapiens
Source: Harmonizome dataset LINCS L1000 CMAP Signatures of Differentially Expressed Genes for Small Molecules
Set type: small molecule perturbation
Association: gene-small molecule associations by differential expression of gene following small molecule perturbation
Measurement: gene expression by L1000 assay

Increased expression (24):
- ASNS (asparagine synthetase (glutamine-hydrolyzing))
- PRKAR2B (protein kinase cAMP-dependent type II regulatory subunit beta)
- SULT1A1 (sulfotransferase family 1A member 1)
- DDIT4 (DNA damage inducible transcript 4)
- COL4A5 (collagen type IV alpha 5 chain)
- CFB (complement factor B)
- ORAI3 (ORAI calcium release-activated calcium modulator 3)
- 1060P11.3
- VAT1 (vesicle amine transport 1)
- TMEM45A (transmembrane protein 45A)
- COX7A1 (cytochrome c oxidase subunit 7A1)
- BEX1 (brain expressed X-linked 1)
- MYO6 (myosin VI)
- PLIN2 (perilipin 2)
- SCG5 (secretogranin V)
- RPS6KA2 (ribosomal protein S6 kinase A2)
- TPP1 (tripeptidyl peptidase 1)
- SELENOP (selenoprotein P)
- LUM (lumican)
- NR4A3 (nuclear receptor subfamily 4 group A member 3)
- CPS1 (carbamoyl-phosphate synthase 1)
- MARCKSL1 (MARCKS like 1)
- SH3BGRL (SH3 domain binding glutamate rich protein like)
- STK38L (serine/threonine kinase 38 like)

Decreased expression (50):
HOXB7, MYBL1, KIF4A, SUV39H1, MKI67, CCNE2, UBE2C, SPP1, CLU, ASF1B, GINS1, DDX10, SHCBP1, PARP2, PTTG1, KIF23, RRM1, TOP2A, BUB1, CSE1L, CALML5, ETS1, CEACAM5, IGFBP4, FOXM1,
RRM2, PRC1, EZH2, SLC3A1, KIF15, JADE2, NEK2, CDKN2C, TPX2, FANCI, ATP10B, HOXA10, MCM4, TFPI2, AQP3, FABP7, DKK1, S100A10, CXCL14, CDC25A, S100A2, CCNA2, KIF20A, HJURP, CDCA4
